Set: GSE183271 2 V 0 NICOTINAMIDE MOUSE
Species: Mus musculus
Database: Enrichr library RummaGEO DrugPerturbations 2025
Study: GSE183271
Set type: genes differentially expressed after treatment with a drug or compound
Resource: https://rummageo.com/

Down-regulated or lower (260):
4833439L19Rik, Aagab, Abcc4, Abhd17a, Acot8, Acvr2a, Adgrg2, Adipor2, Adprh, Agpat5, Aimp2, Akap8, Akr1e1, Anxa2, Anxa5, Ap1m1, Apbb2, Arf4, Arpc5, Atg101, Atic, B9d2, Bbs7, Bhlhe40, Birc2,
Bnip2, Cacna2d1, Cct4, Cd300c, Cd320, Cdadc1, Cdc42ep3, Cdipt, Cemip2, Cep135, Chmp1a, Clpx, Cpsf3, Cpt2, Creg1, Crtc1, Crybg3, Cxcr3, Dars1, Dhx40, Dimt1, Dph3, Dpysl5, Dtd1, Eci1,
Eefsec, Efl1, Eif2b2, Eif3l, Eif3m, Elavl1, Elmo1, Emc3, Enox2, Epha3, F2r, Fam131a, Fastkd5, Fdx2, Fkbpl, Flad1, Frk, Fyttd1, Gabra5, Gfra4, Ggnbp2, Gja4, Gjd3, Gmps, Gnptab,
Grm8, Gtpbp10, Haus8, Hsd3b1, Hspbap1, Hyal3, Hycc1, Idh1, Il17ra, Il17rb, Il1rap, Ing2, Inpp5b, Insyn2a, Ip6k2, Iqgap1, Isl1, Isyna1, Jam3, Jmy, Kcnk18, Kctd5, Kif24, Kif3b, Klk13,
Lancl2, Lca5l, Ldha, Lig3, Lmo4, Lpar1, Lrp11, Map2k2, Mapkbp1, Marveld2, Masp1, Mcm5, Mdh2, Meikin, Mkrn1, Mmaa, Mospd2, Mospd3, Mrpl37, Mrps30, Mtif2, Myo5a, Nap1l3, Napepld, Nbn,
Ndufb7, Nipsnap1, Nkx3-1, Npat, Nt5c2, Nt5c3, Nub1, Nudt16, Nudt16l1, Nupr1, Oxa1l, Pafah1b2, Pccb, Pcf11, Pcsk5, Pde12, Pdia3, Pex14, Pfkfb1, Pgp, Phaf1, Phc1, Pitpna, Pja1, Plpp3,
Plppr5, Polr3b, Polr3g, Ppp1r11, Ppp1r12b, Ppt1, Prpf18, Psmc4, Psmd6, Psmf1, Psph, Tep1, Pudp, Rabgef1, Rad51ap2, Rad51b, Rai14, Rftn1, Rgcc, Rgmb, Rgs19, Rmdn2, Rnaseh2b, Rnasek, RNASET2,
Rnf167, Rpl19, Rpl24, Rps20, Rps5, Rps9, Rrh, Rtkn2, Ruvbl2, S1pr3, Sac3d1, Sack1d, Saxo1, Scel, Sdc2, Sdf4, Sgms2, Shank2, Sirt7, Slc12a2, Slc12a5, Slc25a32, Slc25a39, Slc30a1, Slc35f6,
Slc4a5, Slc5a12, Slc67a2, Smim12, Sox5, Spata17, Spata6, Spryd7, Sra1, Steep1, Stoml2, Sys1, Taf1b, Tapbp, Tceal9, Tceanc, Tcp1, Tdrd7, Tes, Tet1, Tgfbr1, Timm17b, Tm2d2, Tmem255b, Tmem33,
Tmem39b, Tmem41b, Tmem43, Tmem65, Tmem9, Tmem97, Tnfsf11, Tpd52l1, Tpgs1, Traip, Trip13, Trir, Tspan14, Tspan3, Ttc7b, Twf2, Tyw2, Ubac1, Uqcrfs1, Urod, Uros, Usp22, Vmp1, Vps53, Wdr25,
Wdsub1, Wls, Ythdf1, Zbtb6, Zbtb8b, Zdhhc7, ZNF483, ZNF782, ZNF839, Zw10
